Set: GSE217115_3_v_5_alectinib_mouse
Species: Mus musculus (genes given as human orthologs)
Database: Harmonizome dataset RummaGEO Drug Perturbation Signatures
Description: ea3 dmso cell line eml4 alk control time day vs ea1 alectinib cell line eml4 alk 100nm time day (RummaGEO, )
Study: GSE217115
Link: https://rummageo.com/term-search?q=GSE217115
Set type: drug perturbation
Association: gene-drug perturbation associations by differential expression of gene following drug perturbation
Measurement: gene expression by RNA-seq

Increased expression (983):
ROBO3, MMP28, CHRNA1, RNF122, ULK2, WNT2, MAN2C1, TTC28, PLSCR3, CMPK1, TEP1, HMCN1, RNF103, SLC17A1, TP53I11, TIMP3, IL6ST, TMEM238L, SHH, CD1D, LRP10, ACAT1, PRG4, MARCKS, CPEB1,
GXYLT2, FLNB, CDH9, PDGFC, LTO1, TZMP1, KANSL1L, NLRX1, LMO7, PIK3R1, IGF1, ATOH8, LARGE1, PPM1H, NMNAT3, L3MBTL3, TTC33, CLN5, GSE1, CYB5R3, ASB13, TSPYL4, CD81, FBXL3, SYNPO2,
S100G, DIO1, CRIM1, AK1, FBXO8, AUTS2, FGFBP3, GULP1, ITFG1, PLCD1, MYH11, NEDD4, AFM, LONP2, TAF9B, ROBO2, PDGFD, SIPA1L2, FOXF2, PDZD4, PRRG1, ANKS4B, RPGRIP1L, DEF6, CREG1,
TMEM43, UNC5B, PGGHG, TPK1, SLC22A14, CDKL1, LY9, HDX, MACO1, TIGD5, UNC45A, DPT, CCDC90B, KLHL13, MIP, IST1, CYGB, TET1, MICAL2, CPEB3, EFNB1, EXOC4, DTNBP1, BIN3, EPDR1,
ATP11A, CHP1, COL4A1, BCL11B, SLC9A1, PIEZO2, PLXNA2, NUDT7, CALHM5, FOXO6, S100A4, LSP1, CLEC5A, CHMP2B, WDPCP, RCN1, PRAG1, STX12, PDZK1IP1, SAA4, TMOD3, CD151, COX20, CPT2, RAB8A,
ABHD14B, NRP1, MYO6, GAMT, COLGALT1, ADGRL3, GALNT10, C1QTNF1, GALNT2, KLHDC8A, TPM1, FBXL22, VPS13D, AKR1A1, SERPINI1, CBR4, CCN4, ARPC5, NTN4, UPK1B, PLXNB3, COL27A1, DCTN6, SLC24A3, BDH2,
CIDEB, LDLRAD4, KCNA6, APOBR, MYH9, CCN5, ANXA6, TMEM86A, FTL, PCYT1A, ARHGAP10, UBXN4, FZD6, CDHR1, BAHCC1, ECHS1, PIK3R3, C2CD4C, FBXO32, APLP1, TMC3, MXD4, ZNF182, ARSB, KLHL8,
B4GALT1, CEP15, CNTLN, KBTBD7, KIF7, TBX2, WDR13, TANGO2, SGSH, TMEM9B, RNF170, LAMC1, TSPYL1, SLC35D4, RGS10, ETNPPL, MARCHF2, F8, ADAMTS16, DOK4, BDNF, COL5A2, CREB3, ZMIZ1, ACE2,
CDON, TIMP2, MSRA, RTL3, HNF4G, MTMR1, PITX2, KMT2E, TUFT1, LXN, CIMAP1C, HNF1A, COL12A1, DCTN2, STMP1, MLEC, KAZALD1, SNAPIN, SMAD6, RBL2, APBA1, SULT1A1, PCDHB2, NHERF4, POU4F1,
STIM1, TMEM44, PON2, PIR, PGRMC1, FERMT2, VCL, ST3GAL5, CCDC71L, CALML4, MRM1, SVBP, NFIX, C11orf86, LHX1, DRAXIN, FHL5, RANBP6, DEFB130B, NUGGC, GPER1, BLOC1S3, SETBP1, CPLX2, ABCA2,
ANO10, SERPINE2, KLHL26, SLC25A20, FGD4, EXT1, HSPB8, RFLNA, DGLUCY, MDP1, MYADM, CDX2, LDHB, DNAJC22, IGSF3, HTR1B, CGRRF1, RBP1, ATG4A, SPON2, ALDH4A1, DENND4B, NPTN, CALD1, ADGRG7,
SLC16A5, SUN2, ACADSB, TMEM106B, PCSK7, PCDHA9, EIF4E3, FOXP1, SPARC, P2RX6, LYRM2, FBXO25, PODXL2, PAQR4, CDH5, SCP2, SGSM1, MISO1, DRAM1, CNN1, ZBTB46, LRRD1, PIPOX, TP53INP2, FRS2,
ANO3, FHL1, GNA15, SLC18B1, GPNMB, GFRA1, GNG12, CDH11, BACE1, MYCBP2, PARM1, SRRM4, ENAH, BCL9L, VMAC, SULF2, PPFIBP2, ACOX3, SHISA4, CLRN3, DCHS2, PDGFRB, CAVIN3, C6orf62, MYL6,
SERINC1, CTTNBP2, NFATC1, PIERCE1, ELMO1, DPYSL2, CCPG1, OS9, DDA1, INKA2, RASL11A, MUSTN1, COMT, PLEKHG2, CIB1, MAP1LC3B, LRRC56, PRRX2, EHD2, NKAIN2, ARHGAP33, TUBA1A, HINT3, MYL9, TSPAN6,
FTO, GOLT1A, TMEM59, AHNAK2, CLVS2, RSPRY1, CLSTN2, BBS9, HMX2, PARP14, ATP8B2, STAT6, NGLY1, ZNF606, SERPINH1, TUBB2A, FOXQ1, AGMO, PTS, PDE10A, IMPACT, BTD, LTBP4, CNPY2, KRT14,
FBXO9, SPATA2L, CD24, KCNJ2, DIO3, NREP, SPTLC3, MARVELD1, TMEM117, GALNT18, MCEE, TMTC4, AKAP13, DNAJB2, PCDHAC2, FAM25A, APOB, LAPTM4A, FOXD1, SPATS2L, PBX1, SLC38A3, THEM5, TMEM126B, MMP14,
TMEM42, HEPH, STAT1, PLCB1, TLCD5, PTGR1, TTYH2, ADCK1, LAMTOR3, MCAM, ANTXR1, TSHZ2, DPYSL3, PARP12, ACTA2, TMEM150A, ATP5IF1, INHBA, EMC8, BMP5, CCDC190, IBSP, TM9SF2, ARHGEF19, LCTL,
MSRB3, LMOD1, TEX264, CHFR, CACNA2D1, SLC41A3, NLRC4, OXR1, INPP5D, VTN, PIGBOS1, CLCN4, SLC35A5, ASB1, NXPE4, GRIN2D, TRAPPC3, APBB1, SMIM31, CSRP1, NOSTRIN, PAWR, ESYT1, CES5A, AOPEP,
ZBTB47, VIL1, PACS2, PCCB, ALB, KIAA1143, CYP7A1, VWA8, HOMEZ, IRGQ, ITGB1, ZC2HC1A, ITGB5, SLC24A2, SNX4, PLAAT3, CHSY3, LIPA, WDR7, TMEM220, ABRACL, MYORG, MGAM, HECTD3, ADAM10,
ZPLD1, ATP6V0D1, ADAMTS2, LACTB2, SMPD2, TSNAX, NOTCH2, GALK2, KDM6A, RNF157, ACTG2, TIGD2, SLC49A4, LRRC32, WDR81, ACADM, ZC4H2, SLC7A7, FKBP15, ATL3, PLS1, FYCO1, CNN3, FAT1, CTTN,
ZNF821, SRPX2, CFAP97, SNCA, TCTA, FAM174A, HMGCLL1, ZNF324, FAR1, SLC31A2, CH25H, PARP3, SDC3, SNCG, WFDC1, CCDC152, ZHX3, RNASE1, PINK1, DNAJC12, LURAP1L, SALL1, TXNDC15, C19orf12, ARMCX1,
RTN4RL1, VNN1, H2AC25, MAN2B1, DBN1, CASP7, RUSF1, MEOX1, MICU2, PHKB, DIPK2A, PWWP3B, TRIM62, CHD9, CD34, SHC2, ZNF260, ABCG8, SFT2D3, RNASE4, TLN2, PCDHB14, ACOT12, MSX1, MLYCD,
LRRC75B, BGN, PF4, RGS5, WLS, ABHD4, MTMR6, CCDC102A, TFPI, NATD1, PDE8A, ARHGEF12, CRPPA, EVL, SLC26A2, DUSP13A, EEF2K, TGFB1I1, PKN1, FSTL1, ST3GAL2, GPR61, GDF10, FBXW9, KIF26B,
CD80, TSPAN17, ARB2A, GGT7, ZHX1, GLIPR1, CPPED1, BMPER, CLMB, CHN1, ANKRD46, FAM168A, ETFA, ZNF865, ANGPT1, ADAMTS12, IDS, COL4A2, ALDOB, FBLN5, BEAN1, GATA2, SOX6, LAMP1, PLD1,
RECK, ACCS, ZNF239, PCDHB15, LAMTOR1, THBS1, NTS, GP1BB, SSBP3, RND3, PARVA, ILK, GLT8D1, PTK2B, CACNA1B, PKD2, CAPZB, RAF1, CROT, GABARAPL2, CCDC177, CTNNA1, MEGF8, CYP26B1, LDB3,
FKBP8, TMOD2, PALLD, MMP8, MOB3B, CRHBP, IHH, TG, SLC17A4, MTAP, IKBKG, ACTA1, AAMDC, C1orf198, LIMA1, RDH14, GCLC, ERCC5, RAB3IL1, NIPA1, CLN6, RP1, NXF3, OSBPL5, SSPN,
SHPK, CXCL13, LGALS8, MAOB, GREM2, CCDC28B, CDC16, HSBP1, PHLDA3, SLC16A10, TULP4, AASS, IL17RC, TTC36, KIF13B, NKG7, MMP11, KCTD8, RAB38, JAK1, ANAPC10, RHOU, OSBPL9, GPRIN3, SEMA3C,
TTR, BCAS3, NACAD, FNTA, SLC12A6, NETO2, MPC1, NAXD, ATRAID, TNS2, SH3BGRL, DECR1, EI24, GDE1, FOSL2, FMN2, SLC12A7, OSTM1, SIDT2, MYLK, PLPP1, CFAP68, KCTD1, APOOL, GPD1L,
ACAD11, OPHN1, PYGB, SPARCL1, VPS41, SYTL2, ZNF362, AGA, AMBP, CD99L2, SNN, MPP1, SSBP2, CCNG1, BCAP31, CLTB, SLC9D1, EMC3, PAFAH2, FUCA1, NOTUM, SKI, ARMCX2, EEIG2, SEPTIN5,
SLC1A3, PSKH1, KMT2C, MTCL2, PCYOX1L, KIDINS220, GATA4, ZNF8, AGRP, AFAP1, PXK, RNF180, TUSC3, ANKRD55, BPHL, NEBL, SPTSSB, TMEM38A, TRPM5, CLIC4, ADCY9, CCDC80, GUCY2C, TRIM2, GPC6,
UGP2, SEMA3A, CYB5A, TAX1BP3, SYT13, NIBAN1, ZFP28, ACOT11, CLSTN1, TOM1, ZNF503, ATP13A2, KLHL38, SMOC2, SMIM7, FADS3, MYH3, PPCS, COL3A1, AFF1, PLAC8, ABCC6, PTPRK, ABCD1, HABP2,
EBF4, C3orf70, PCCA, ATP9B, SEC16B, KLC1, SNAP29, ENOX2, CHMP1A, SNRK, PARP9, LGR4, SIAE, MYO7B, TERF2IP, WNT4, WWP2, GPRASP3, DCST1, ENTREP1, PDE4D, NES, ZZEF1, ERBIN, BORCS5,
RSU1, GNAO1, KAT2B, TMEM178A, IGF2, SGPP2, ST3GAL3, LEPROT, NR2F2, NACC2, KANK2, SLC36A4, RXFP3, GJB4, ZMAT1, SFXN3, MICALL1, BKGD, ANXA13, CYRIA, ABCA13, ITGA5, EVI5L, NUMBL, TPM4,
PRDX2, COP1, ST6GAL1, NPR3, FOXN3, ID2, RHOBTB1, MRGPRE, EPB41L1, PTGER4, TM2D2, DYNC1H1, ABCG2, DRC1, ELOVL5, VPS4A, GMDS, SIRT2, PLCXD3, PDPR, GAS2, IQANK1, ID3, GIPC1, FNDC10,
CD109, MPC2, BAG3, COMMD3, ARMCX3, CLSTN3, TAGLN2, DNPEP, MGMT, FAM3C, SUSD6, ORM1, RGS4, FOXF1, FRRS1, GNA14, CCDC91, RBMS3, NKAIN4, CSRP2, ZBTB8A, GAB1, SMPD1, CHP2, OSGEP,
RNF135, RIGI, TNRC18, NAGK, RHOB, NYNRIN, NARF, COTL1, SEMA3B, LMO4, MAOA, CAPN3, NEDD9, ADK, STYXL2, NEK3, BBS2, IL7, TFR2, ONECUT2, SLC71A2, BCHE, IL15, LRRC4C, PALMD,
KIAA0513, PTCH1, TNKS, SLC28A1, ELMOD1, GALC, DSTN, TWIST2, BICC1, PRDX1, ZNF784, HPS5, CELA1, VDR, TMEM160, CDHR5, ARF4, SLC2A13, PAPSS2, PLBD2, IGFBP7, MID2, WDTC1, BORCS8, KAT6B,
HS3ST5, HSPA12A, TET3, DMTN, MPPE1, CDADC1, CLDND1, ARL6IP5, SMAD9, C18orf32, EPHA6, BMF, DNAJC10, KCNE2, MORF4L1, TMEM127, KIFC3, SEC22A, SBK1, PFKFB2, ADGRL1, HSD17B11, CABLES1, CLIP2, TMEM25,
MAP7D1, USP25, MTUS1, SLC15A2, JKAMP, RAB3D, CRLF1, SCN2A, CHPT1, UCP3, WRN, UCHL1, SGCA, ABCG5, SLC2A5, PRKAR1A, ATRNL1, COL5A1, PNP, YPEL1, TBC1D9B, SMIM40, MIMS2, GNAI2, MAF,
AKTIP, TSC22D1, CYTL1, LENG9, NCAM1, ADAMTS6, ZFTA, YIPF1

Decreased expression (1058):
ABCB1, ABRAXAS1, ABTB3, ACAN, ACAP1, ACE, ACKR3, ACP1, ACSL1, ACSL6, ACTR6, ADD2, ADGRA2, ADGRG2, ADI1, ADISSP, ADORA2A, ADSS2, AFG2A, AFG2B, AGAP3, AGFG2, AIMP1, AK2, AKAP8,
ALAD, ALDH18A1, ALDH7A1, ALKBH1, ALKBH2, ALPI, AMIGO2, AMPD1, AMPD2, AMPD3, ANKDD1B, ANKLE2, ANKRD34A, ANKRD45, ANKRD63, ANKRD9, ANTXR2, ANXA9, AOC2, AP1G2, AP1S3, APBB1IP, APLN, APOBEC3H, AQP2,
ARAP1, ARAP3, ARC, ARF6, ARHGAP29, ARHGAP32, ARHGAP39, ARHGAP6, ARID5A, ARPC1B, ARPC5L, ARTN, ASAP2, ASNS, ASRGL1, ATF1, ATF4, ATF7IP2, ATP1B2, ATP23, ATP4A, ATP8A1, ATXN2, ATXN7L2, AUP1,
AWAT2, AXIN1, B3GNT7, B4GALT3, BAIAP2L1, BATF3, BBS12, BCAR3, BCAS1, BCAS2, BCL2, BCL2L1, BCR, BDH1, BDKRB2, BEND4, BIN1, BLOC1S2, BLTP3A, BLTP3B, BMP2K, BMP6, BMP7, BPIFB4, BRD8,
BRI3BP, BRPF1, BTBD3, BZW2, C12orf71, C15orf62, C1orf159, C1orf21, C1orf226, C1orf52, C1QBP, C3orf49, C4orf36, C5, C7orf57, C9orf152, C9orf40, CA12, CAAP1, CABLES2, CABP1, CACNA1I, CACNB2, CACNG8, CALY,
CAMK1D, CARD9, CARNMT1, CARS1, CASD1, CASTOR1, CATSPERT, CAV2, CBARP, CBFA2T3, CBX7, CCBE1, CCDC136, CCDC137, CCDC149, CCDC150, CCDC3, CCDC57, CCDC59, CCDC78, CCDC85C, CCHCR1, CCL27, CCNK, CCT5,
CD274, CD53, CDH23, CDIN1, CDK8, CDK9, CDKN2B, CDT1, CEACAM16, CELF2, CEP43, CEP85, CERS3, CFAP20DC, CFAP298, CFAP43, CFAP45, CFAP92, CGAS, CHCHD1, CHCHD10, CHCT1, CHLSN, CHRNB1, CHST7,
CIART, CKB, CLCN1, CLDN1, CLDN12, CLDN9, CLN8, CNBP, CNNM4, CNTFR, CNTN2, COL8A1, COPS3, COQ3, COQ5, CPNE2, CPNE9, CPSF1, CPSF4, CRACDL, CREB5, CRELD2, CRLF3, CRLS1, CRTC2,
CRY1, CSF2, CSF3, CTNNA3, CTSZ, CXCR3, CYP19A1, DAB2, DACH1, DAGLA, DAP3, DAPK2, DAZAP1, DCDC2, DCTD, DDAH2, DDX11, DDX27, DENND11, DESI1, DGKD, DHTKD1, DISP2, DKK2, DLGAP1,
DLX2, DNAAF2, DNAAF3, DNAAF5, DNAH11, DNAH14, DNAJA3, DNAJC21, DNTTIP2, DOC2B, DOCK8, DOCK9, DOK1, DOT1L, DPF2, DPP7, DPYD, DTNB, DUSP2, DUSP5, DUSP6, DUSP7, DUSP9, DYRK3, E2F2,
E2F4, E2F5, EDA, EEF1B2, EEF2KMT, EFEMP1, EFNA5, EFNB2, EGFLAM, EHD4, EIF2B2, EIF2D, EIF2S2, EIF3D, EIF3G, EIF4E, ELMO2, EMC9, EMG1, ENKD1, ENPP1, ENTHD1, ENTPD3, ENTREP3, EOMES,
EPPIN, EPS8, ERFE, ERGIC1, ERICH2, ERLIN1, ERMP1, ETV4, ETV5, EWSR1, EXOSC1, EXOSC4, EYA1, F10, FAH, FAM131A, FAM135A, FAM184B, FAM185A, FAM217B, FAM78B, FAT2, FAXC, FBXO27, FER1L6,
FFAR4, FGD6, FHDC1, FIBCD1, FIP1L1, FKBP11, FLNC, FLT1, FLT3, FLT4, FLVCR2, FLYWCH2, FMNL2, FNBP4, FOSL1, FOXG1, FOXN2, FRMD4A, FSTL4, FUT1, FUT4, FXR2, FXYD5, GABRB1, GAD2,
GADD45GIP1, GALNT3, GAR1, GATA5, GBX1, GCHFR, GCKR, GEMIN2, GEMIN8, GFER, GFRA4, GGCT, GIT1, GLT8D2, GMPR, GNAI1, GNL1, GNL3, GON7, GPC2, GPN3, GPR85, GPRC5A, GPSM2, GRHL2,
GTPBP10, GUCY1A2, HAL, HAS3, HAUS3, HAX1, HBEGF, HDAC7, HEBP2, HEY2, HHIPL2, HIC1, HIVEP3, HLA-DQA1, HLF, HMCES, HMGA1, HMGA2, HNRNPDL, HOMER1, HOXA4, HPCA, HRK, HS6ST1, HS6ST2,
HSF1, HSF4, HSF5, HSPA12B, HSPA5, HSPA9, HSPE1, HTR2A, HTRA2, IFRD1, IGF2BP1, IGF2BP2, IGFBP3, IGHMBP2, IKZF4, IL18RAP, IL1RAP, IL34, IL4R, ING5, INSM1, IQCN, IRGC, ISYNA1, ITGA2,
ITGA4, ITGA6, ITGB2, ITGB7, ITIH2, ITPRID1, ITPRIP, JOSD1, KANSL2, KATNA1, KATNAL2, KCMF1, KCNH1, KCNJ13, KCNK2, KCNK5, KCTD4, KDR, KIAA0040, KIF5C, KLF16, KLF2, KLHL32, KLRG2, KMT5A,
KRI1, KRT18, KRT39, KRT40, KRT6A, KRTCAP2, L1CAM, L2HGDH, LAMA3, LAMB1, LAT2, LAYN, LCOR, LEF1, LGI2, LHX9, LIAT1, LIF, LIFR, LIN28B, LINGO1, LLPH, LMAN1, LMBRD2, LMTK1,
LONP1, LRATD2, LRIG1, LRRC2, LRRC69, LSM11, LSM12, LSM7, LSMEM1, LTAP1, LYAR, LYPD6, LYRM9, MAGED2, MAGEE1, MAGEH1, MAL2, MAMLD1, MAP2, MAP3K2, MAP9, MAPK12, MAPKAPK5, MAST1, MCCC2,
MCHR1, MCIDAS, MCRIP2, MCTP2, MED12L, MED13L, MED18, MEDAG, MEGF10, MELTF, METRN, METTL22, METTL2A, MFSD2A, MGAT4A, MGAT5, MGME1, MIGA1, MIMS1, MINK1, MISP3, MKRN2OS, MLLT10, MMD, MMD2,
MMS19, MND1, MNX1, MORC4, MOV10, MRC1, MRI1, MRPL13, MRPL30, MRPL38, MRPL9, MRPS10, MRPS9, MT3, MTCL1, MTF2, MTHFD1L, MTHFD2, MTMR7, MUC4, MYC, MYG1, MYH10, MYO15A, MYO1B,
MYO3B, MYO5C, N4BP3, NAA16, NAA25, NADK2, NALCN, NANS, NCOA3, NEB, NECAP1, NEFL, NEFM, NEGR1, NELFE, NEMP1, NEU4, NEXMIF, NFX1, NFXL1, NFYB, NGEF, NGF, NGFR, NHLRC1,
NICOL1, NID1, NLRC5, NMI, NMT2, NOC2L, NOP14, NOP16, NOP56, NOTCH1, NPHP4, NPM1, NPM3, NPR1, NPTX1, NPY, NR4A1, NRARP, NRCAM, NSD1, NSUN2, NSUN5, NUFIP1, NUP37, NUP54,
NXPH3, NXT1, ODAPH, ODC1, ODF2L, ODF4, OGG1, OLFML2B, OR5AU1, OVGP1, OVOL1, OXSR1, P2RX5, P2RY12, P3H2, PABPC1, PACRG, PADI3, PAIP2B, PAK3, PALS2, PARD6B, PARVB, PATL1, PAX3,
PAXBP1, PCBP2, PCDH1, PCDH9, PCDHA11, PCDHGC4, PCDHGC5, PCED1B, PCGF6, PCSK1N, PCSK4, PCSK6, PCYT1B, PDCD2, PDE3B, PDE6B, PDK3, PDPN, PDXP, PDZRN4, PEA15, PELI2, PFDN1, PFDN2, PFDN4,
PFDN6, PGS1, PHGDH, PHLDA2, PI4K2B, PIGA, PIM3, PITPNC1, PITPNM3, PITX1, PKD1L1, PKHD1L1, PKP3, PKP4, PLA2G12A, PLAC1, PLAU, PLB1, PLCL1, PLEKHA3, PLEKHJ1, PLPPR4, PLTP, PLVAP, PODXL,
POLD2, POLI, POLR2E, POLR2G, POLR3G, PPAN, PPFIA4, PPID, PPIF, PPM1J, PPRC1, PRDM5, PRDM8, PRDX5, PRKCSH, PRKRIP1, PROCR, PROKR2, PRRT4, PRRX1, PRSS22, PRSS48, PRTG, PSAT1, PSIP1,
PSMB6, PSMD4, PSTPIP1, PSTPIP2, PTPN2, PTPN22, PTPN5, PTPRF, PUS1, PUS7, PXN, PYGM, PYGO2, QNG1, QRFP, QTMAN, QTRT1, QTRT2, R3HDM1, RAB11FIP5, RAB15, RAB20, RABEPK, RABGGTA, RABGGTB,
RABL6, RACK1, RAD18, RAD23B, RAE1, RAI14, RALGPS2, RANGRF, RAP1GAP, RAP2B, RAPGEF3, RASGRF1, RBBP8NL, RBM15, RBM25, RBM33, RBM38, RBM48, RBPJ, RCOR2, REC8, REEP6, RELL2, RFC4, RGS16,
RGS3, RHEBL1, RICTOR, RIF1, RIMS1, RIMS2, RIMS3, RIN1, RIPOR2, RIPPLY3, RMP64, RNF113A, RNF183, RNF213, RNF227, RNF43, RP1L1, RPIA, RPL10A, RPL12, RPL13, RPL14, RPL17, RPL19, RPL21,
RPL23A, RPL24, RPL26, RPL27A, RPL28, RPL3, RPL30, RPL31, RPL32, RPL35, RPL35A, RPL36, RPL36A, RPL4, RPL6, RPL8, RPLP2, RPP25, RPS10, RPS13, RPS15, RPS16, RPS18, RPS19BP1, RPS25,
RPS26, RPS27A, RPS28, RPS29, RPS6, RPS6KA2, RPS8, RPSA, RRP1B, RSBN1, RSBN1L, RSKR, RSL1D1, RSPH9, RTN4R, RUNDC3A, RUVBL2, RYR1, SACK1G, SAMD12, SART1, SBF1, SBNO1, SBNO2, SCARB1,
SCN5A, SCRIB, SCYL1, SDAD1, SEC14L1, SEC24B, SEC61A2, SEH1L, SELP, SEMA4B, SEMA4D, SEMA6D, SEMA7A, SETD5, SF1, SFT2D1, SFXN5, SGMS2, SGSM2, SH2D5, SH3BP1, SH3BP2, SHB, SHMT2, SIAH2,
SIGLEC15, SIM2, SINHCAF, SIPA1, SLBP, SLC12A9, SLC13A1, SLC14A1, SLC16A2, SLC16A3, SLC16A6, SLC1A5, SLC20A1, SLC20A2, SLC22A4, SLC25A13, SLC25A33, SLC25A39, SLC29A2, SLC35D1, SLC35F4, SLC35H1, SLC38A1, SLC39A8, SLC41A1,
SLC4A11, SLC5A11, SLC6A9, SLC7A1, SLC7A11, SLC9A4, SLC9A7, SLIT2, SLIT3, SLK, SMC5, SMG7, SMIM36, SMNDC1, SMURF1, SMYD5, SNAP91, SNAPC4, SNPH, SNRPA1, SNTB1, SNX9, SOAT1, SOCS1, SOCS3,
SORCS2, SOX12, SOX13, SOX7, SOX9, SP5, SPACA9, SPATS2, SPIRE2, SPMIP4, SPO11, SPOUT1, SPP1, SPRED2, SPRED3, SPRY2, SPRY4, SPTBN5, SRFBP1, SRPK1, SSTR4, ST13, ST6GALNAC5, STAC2, STAMBPL1,
STEAP1, STK10, STK32C, STOML2, STON2, STRBP, STYK1, SUSD4, SUV39H2, SUZ12, SV2A, SVOPL, SYNE4, SYNGR3, SYNJ2, SYS1, SYT6, TAF15, TAF1D, TAF3, TAF5, TAMALIN, TANC2, TBC1D1, TBC1D31,
TBC1D9, TCF24, TCF7, TDRD1, TDRD5, TDRP, TECPR1, TERF1, TERT, TEX29, TEX30, TFAP4, TGFA, TGIF1, THAP4, THBD, THBS3, TICAM2, TIGIT, TIMM10, TIMM9, TINF2, TLE6, TLR5, TMED5,
TMEM11, TMEM156, TMEM158, TMEM179, TMEM183A, TMEM200B, TMEM201, TMEM39A, TMEM51, TNFRSF11A, TNFRSF12A, TNFRSF4, TNFSF18, TNK1, TNKS2, TNNI3, TNNT1, TOP1MT, TOR2A, TPD52L1, TRAF1, TRERF1, TRIB1, TRIB3, TRIM10,
TRIM46, TRIM6, TRIM8, TRMT1, TRMT10C, TRMT11, TRMT13, TRPA1, TSHB, TSNAX-DT, TSPAN11, TSPAN2, TSPYL5, TTC9, TUBA8, TWIST1, TXNRD3, UBE2T, UBL3, UBXN11, UCK1, UNC93B1, UNCX, UNG, UNKL,
UPF2, USP21, USP36, USP43, USP44, USP6NL, USPL1, VCPKMT, VEGFB, VENTX, VIT, VMA12, VPS37B, VSTM5, VWA5B2, WARS1, WDR74, WEE1, WIPF2, WIPI2, WNK2, WNT10B, WNT7B, XK, XKR6,
XPOT, XRCC6, XTBD1, YRDC, YTHDC1, YWHAG, YY1, YY2, ZBTB11, ZBTB48, ZC3H14, ZC3H15, ZC3H8, ZC3HC1, ZCCHC10, ZCCHC3, ZCCHC4, ZCRB1, ZFP36L2, ZIC3, ZMYND19, ZNF335, ZNF496, ZNF511, ZNF513,
ZNF566, ZNF598, ZNF608, ZNF692, ZNF7, ZNF770, ZNF800, ZNG1A
